# FD-13-TF49_0.01uM

Organism: Homo sapiens
Source: Harmonizome dataset NIBR DRUG-seq U2OS MoA Box Gene Expression Profiles
Set type: drug perturbation
Association: gene-drug perturbation associations by differential expression of gene following drug perturbation
Measurement: gene expression by RNA-seq

Dose=0.01uM (Novartis)

Increased expression (7):
- UBA52 (ubiquitin A-52 residue ribosomal protein fusion product 1)
- TNNT1 (troponin T1, slow skeletal type)
- PPDPF (pancreatic progenitor cell differentiation and proliferation factor)
- CDC20 (cell division cycle 20)
- RPL7A (ribosomal protein L7a)
- ALLC (allantoicase)
- SEMA4A (semaphorin 4A)

Decreased expression (13):
WDR45B, SREBF2, DNAJC5, TMEM167A, TIMP3, SERTAD1, BNIP3L, OSTC, CDKN2C, SOX12, BANF1, SURF6, CYB5D2
